Gene set: CSNK2A2
Species: Homo sapiens
Database: Harmonizome dataset CM4AI KOLF21J CRISPRi Gene Perturbation Atlas
Description: casein kinase 2, alpha prime polypeptide.  (NCBI Entrez Gene Database, 1459)
Set type: gene perturbation
Association: gene-gene perturbation associations by differential expression of gene A following perturbation of gene B
Measurement: gene expression by RNA-seq

Increased expression (261):
DSCAM, SLC6A2, DUSP10, UCP3, KCNJ9, C19orf67, FCRL5, GPR26, PECAM1, ARSF, ANKRD34A, HAS1, ADAMTSL2, OSR2, RASSF10, SLIRP, UCN, SLC5A9, IYD, MS4A4E, GNLY, SPINK4, SLC16A11, SYBU, DNASE1L2,
SLC35G5, TM4SF1, F7, PTGER4, TNS4, LGALS4, CLEC14A, VCX, RSPH1, OVCH1, TNFSF9, PRR22, KCNU1, NMUR1, STAP1, NR4A3, TAS2R13, SLC37A2, OR2AG1, KCNE4, CELA1, TTPA, CLEC5A, ACVRL1, PRSS36,
TMEM89, DLL4, COPZ2, GNRH2, GNRHR, KRTAP5-5, SLC6A1, IRF2-DT, STMN4, OR2T8, FMOD, C9orf43, MYZAP, PROZ, SRPK3, FOXC1, CMKLR1, F5, GATA2, PRG3, DNAAF1, LTB4R2, H4C14, OR52P1, GLYATL1B,
TEX13C, ODAPH, TEKTIP1, ANKRD40CL, SMIM36, RAB6D, FYB1, ERVW-1, ELFN2, PXDC1, GPR83, CCDC17, TMIE, ACTL10, ATP13A5, LTC4S, NTRK2, TSSK6, CFHR3, INHBB, ALB, PDE6A, MYO7B, GAPDHS, C1orf162,
PNPLA1, TIMD4, STARD6, ADIG, C9, GJD2, CREB3L3, CFAP45, MIP, SLC45A2, PDE1B, F8A2, ASB15, C18orf63, ISL2, CD27, CSF3R, LAIR1, HUS1B, CROCC2, NUTM2G, POU3F3, AMER2, OR5B2, FAM209A,
OR13A1, C2CD4B, IL36RN, GLT6D1, IFNL4, WFDC10A, ANKRD62, MYADML2, OPRK1, TRIM7, CSF1R, CNTF, SHOX2, NIM1K, CRYBB2, LRRC25, C2orf66, KRTAP5-10, GLYATL3, TFAP2A, CABP7, CD28, CPO, FCN1, RBBP8NL,
CD84, CLCNKB, NFE2, MGP, ITGAX, OR5A1, PSD2, OR6B1, CHIT1, ASCL5, ASCL2, TWIST1, ITGB3, ITGAM, PHOX2A, FGF9, NT5DC4, ACRBP, RNASE6, TF, TG, MROH2A, FGFR1OP2, NNMT, FOXE3,
FRMPD1, IL26, LYL1, IL1B, PADI1, KISS1, MMEL1, PGM5, ZNF843, HEPACAM, GGN, IFITM10, ENY2, RXFP1, MAP1LC3B2, MITF, HADHB, CEMIP2, ATP2C2, ADAM21, TSPAN8, ZNF646, S100A11, APAF1, NRP2,
ABCA13, C10orf95, DYNC1LI1, YIF1B, BRD3OS, CHIC2, MT1M, HTR1B, SHKBP1, SORBS1, SH3RF2, PCSK7, TNRC6A, DHRS7, ATP8B2, TNFRSF10B, ABCC9, POLR1E, NUMB, FOXB1, POLR2G, RAB39A, GGA3, MRPS22, SLC12A1,
NPIPB9, TOP3B, CPT1B, SPCS2, PPFIBP2, TTPAL, DNAAF8, TPTE2, PTAFR, NPB, LGALS7B, SPON2, ASPNAT, RPL26L1, RAPGEF5, BRD2, ZIM3, ARPC1B, NECAP1, AIFM2, GNL3, SUGP1, REXO2, BOP1, TENM3,
FUT8, LSM14B, GADD45A, FNBP1, BRCC3, DHX36, PROSER1, DYRK2, KIFC2, BCAN, WDR11

Decreased expression (127):
ARC, VWA5B1, SYNE2, ID4, CACNA1G, ZCCHC18, FAM161B, CYGB, MTMR11, OAZ3, VPREB3, OTX1, SLC22A25, DAND5, SLC46A3, ARHGDIG, TTYH1, C8orf48, GSTM2, NME8, MROH5, ALDH8A1, MZB1, TTLL9, MYMK,
TMEM225B, SPACDR, PCP4L1, IL18R1, SLC13A4, FAM13C, MXRA5, OR2F1, CDK20, HLA-DOB, TBC1D3L, SULT6B1, PTPN18, ZSCAN22, EGFL6, TIE1, C3, SBK2, TMEM278, GHDC, DIO2, LHFPL4, H4C6, MKS1, ANKLE2,
LPCAT3, POLL, CSNK2A2, PPP1R3E, SYNE1, UQCC3, CLASP2, FOXP1, FAM169A, RPGRIP1, WDR88, AKAP5, EML5, LFNG, BST2, TIMM29, TAB1, GPR183, BEST1, DOC2B, ARL9, SPINK8, ZFP69B, SERPINF2, GTF2A1L,
NLGN1, C4orf33, INAFM2, ZNF747, SCAF11, ADI1, XPR1, DNAH6, OTUD6B, ZYG11B, CENPK, LAMA1, BRPF3, GPR161, DMAC2, DAAM2, IL6R, NIPAL3, RIOK1, SLC35D1, TMTC4, ENPEP, PEX1, KIAA1143, RETREG1,
SSRP1, ZNF620, UBC, SLC12A2, SLC25A32, EPS15, IGBP1, MTERF3, WWC2, FITM2, FBXO38, EXOSC10, GSDMB, ANGPT2, FOSL1, PHACTR1, TENM1, VPS25, CCDC28B, KLHL42, RFX1, RABGAP1L, KBTBD11, CABLES1, NOXO1,
ASB14, MOB3C
